Organism: Homo sapiens
Source: Harmonizome dataset Tahoe Therapeutics Tahoe 100M Perturbation Atlas
Set type: drug perturbation
Association: gene-drug perturbation associations by differential expression of gene following drug perturbation
Measurement: gene expression by RNA-seq

Increased expression (100):
- CES1 (carboxylesterase 1)
- EGFR (epidermal growth factor receptor)
- MCL1 (MCL1 apoptosis regulator, BCL2 family member)
- PHLDA1 (pleckstrin homology like domain family A member 1)
- FAM13A (family with sequence similarity 13 member A)
- NDRG1 (N-myc downstream regulated 1)
- SOD2 (superoxide dismutase 2)
- ERO1A (endoplasmic reticulum oxidoreductase 1 alpha)
- FTH1 (ferritin heavy chain 1)
- SLTM (SAFB like transcription modulator)
- LANCL2 (LanC like glutathione S-transferase 2)
- LAMC2 (laminin subunit gamma 2)
- NGLY1 (N-glycanase 1)
- CYP24A1 (cytochrome P450 family 24 subfamily A member 1)
- PTGS2 (prostaglandin-endoperoxide synthase 2)
- CAMTA1 (calmodulin binding transcription activator 1)
- MYH9 (myosin heavy chain 9)
- GPRC5A (G protein-coupled receptor class C group 5 member A)
- SRRM2 (serine/arginine repetitive matrix 2)
- FRY (FRY microtubule binding protein)
- RUNX1 (RUNX family transcription factor 1)
- NPC1 (NPC intracellular cholesterol transporter 1)
- FHIP1A (FHF complex subunit HOOK interacting protein 1A)
- YEATS2 (YEATS domain containing 2)
- MYO1B (myosin IB)
- CDCP1 (CUB domain containing protein 1)
- BNIP3L (BCL2 interacting protein 3 like)
- AGO2 (argonaute RISC catalytic component 2)
- LAMA4 (laminin subunit alpha 4)
- RABGEF1 (RAB guanine nucleotide exchange factor 1)
- ANO6 (anoctamin 6)
- OSMR (oncostatin M receptor)
- SLCO4A1 (solute carrier organic anion transporter family member 4A1)
- ITGA2 (integrin subunit alpha 2)
- TBC1D22A (TBC1 domain family member 22A)
- LAMB3 (laminin subunit beta 3)
- ZNF292 (zinc finger protein 292)
- UBA6 (ubiquitin like modifier activating enzyme 6)
- SMAD3 (SMAD family member 3)
- PLEC (plectin)
- CCNL1 (cyclin L1)
- TMEM45B (transmembrane protein 45B)
- SAMD4A (sterile alpha motif domain containing 4A)
- HOOK2 (hook microtubule tethering protein 2)
- TSC22D2 (TSC22 domain family member 2)
- SLC6A6 (solute carrier family 6 member 6)
- MIDEAS (mitotic deacetylase associated SANT domain protein)
- SDC4 (syndecan 4)
- RASA2 (RAS p21 protein activator 2)
- WDFY3 (WD repeat and FYVE domain containing 3)
- GPATCH2L (G-patch domain containing 2 like)
- ESCO1 (establishment of sister chromatid cohesion N-acetyltransferase 1)
- CYFIP1 (cytoplasmic FMR1 interacting protein 1)
- VPS13B (vacuolar protein sorting 13 homolog B)
- TMEM165 (transmembrane protein 165)
- RLIM (ring finger protein, LIM domain interacting)
- RAB27B (RAB27B, member RAS oncogene family)
- KANSL1 (KAT8 regulatory NSL complex subunit 1)
- PYGL (glycogen phosphorylase L)
- ZC3H11A (zinc finger CCCH-type containing 11A)
- ZNF638 (zinc finger protein 638)
- TNIP1 (TNFAIP3 interacting protein 1)
- MGAT5 (alpha-1,6-mannosylglycoprotein 6-beta-N-acetylglucosaminyltransferase)
- TXNRD1 (thioredoxin reductase 1)
- STC1 (stanniocalcin 1)
- STAT1 (signal transducer and activator of transcription 1)
- PTPN12 (protein tyrosine phosphatase non-receptor type 12)
- BLZF1 (basic leucine zipper nuclear factor 1)
- ZMYND8 (zinc finger MYND-type containing 8)
- ARGLU1 (arginine and glutamate rich 1)
- TPM3 (tropomyosin 3)
- ELL2 (elongation factor for RNA polymerase II 2)
- WDR26 (WD repeat domain 26)
- SNX9 (sorting nexin 9)
- ANKRD12 (ankyrin repeat domain 12)
- DOCK5 (dedicator of cytokinesis 5)
- BACE2 (beta-secretase 2)
- CCNG2 (cyclin G2)
- CTNNA1 (catenin alpha 1)
- RPL3 (ribosomal protein L3)
- MSN (moesin)
- KMT2D (lysine methyltransferase 2D)
- NAMPT (nicotinamide phosphoribosyltransferase)
- GRB10 (growth factor receptor bound protein 10)
- RNF149 (ring finger protein 149)
- CEMIP (cell migration inducing hyaluronidase 1)
- ADAM9 (ADAM metallopeptidase domain 9)
- DTNA (dystrobrevin alpha)
- C1D (C1D nuclear receptor corepressor)
- FAT1 (FAT atypical cadherin 1)
- OGA (O-GlcNAcase)
- LOC112694756 (uncharaterized LOC112694756)
- CPEB2 (cytoplasmic polyadenylation element binding protein 2)
- EIF4B (eukaryotic translation initiation factor 4B)
- DUSP5 (dual specificity phosphatase 5)
- ATP13A3 (ATPase 13A3)
- FNIP1 (folliculin interacting protein 1)
- KDM2A (lysine demethylase 2A)
- MON2 (MON2 regulator of endosome-to-Golgi trafficking)
- IFNAR2 (interferon alpha and beta receptor subunit 2)

Decreased expression (100):
- GAPDH (glyceraldehyde-3-phosphate dehydrogenase)
- TMSB10 (thymosin beta 10)
- MT2A (metallothionein 2A)
- ASPH (aspartate beta-hydroxylase)
- THSD4 (thrombospondin type 1 domain containing 4)
- HSPA5 (heat shock protein family A (Hsp70) member 5)
- CAV1 (caveolin 1)
- PTPRM (protein tyrosine phosphatase receptor type M)
- TPT1 (tumor protein, translationally-controlled 1)
- HSP90B1 (heat shock protein 90 beta family member 1)
- RPS3 (ribosomal protein S3)
- PDE4D (phosphodiesterase 4D)
- PTMA (prothymosin alpha)
- MYOF (myoferlin)
- FTL (ferritin light chain)
- SEC61G (SEC61 translocon subunit gamma)
- RPLP1 (ribosomal protein lateral stalk subunit P1)
- S100A10 (S100 calcium binding protein A10)
- INTS6 (integrator complex subunit 6)
- HERC4 (HECT and RLD domain containing E3 ubiquitin protein ligase 4)
- RPL35A (ribosomal protein L35a)
- PDLIM5 (PDZ and LIM domain 5)
- ACTG1 (actin gamma 1)
- CEACAM6 (CEA cell adhesion molecule 6)
- HSP90AA1 (heat shock protein 90 alpha family class A member 1)
- ARIH1 (ariadne RBR E3 ubiquitin protein ligase 1)
- RPS24 (ribosomal protein S24)
- RPS8 (ribosomal protein S8)
- RPS12 (ribosomal protein S12)
- RPS25 (ribosomal protein S25)
- SLC7A11 (solute carrier family 7 member 11)
- RIMS2 (regulating synaptic membrane exocytosis 2)
- RPL37A (ribosomal protein L37a)
- PHLDB2 (pleckstrin homology like domain family B member 2)
- CD55 (CD55 molecule (Cromer blood group))
- ZSWIM6 (zinc finger SWIM-type containing 6)
- KRT7 (keratin 7)
- ANXA2 (annexin A2)
- PM20D1 (peptidase M20 domain containing 1)
- RPS27A (ribosomal protein S27a)
- RPS6 (ribosomal protein S6)
- RPL34 (ribosomal protein L34)
- EIF1 (eukaryotic translation initiation factor 1)
- RPS23 (ribosomal protein S23)
- UGDH (UDP-glucose 6-dehydrogenase)
- HOMER1 (homer scaffold protein 1)
- KRT18 (keratin 18)
- CEACAM5 (CEA cell adhesion molecule 5)
- IGFBP5 (insulin like growth factor binding protein 5)
- S100P (S100 calcium binding protein P)
- RPLP0 (ribosomal protein lateral stalk subunit P0)
- RPS29 (ribosomal protein S29)
- CCND1 (cyclin D1)
- RPL12 (ribosomal protein L12)
- RPL31 (ribosomal protein L31)
- RAB7A (RAB7A, member RAS oncogene family)
- HNRNPA2B1 (heterogeneous nuclear ribonucleoprotein A2/B1)
- NAP1L1 (nucleosome assembly protein 1 like 1)
- AP1S3 (adaptor related protein complex 1 subunit sigma 3)
- PKM (pyruvate kinase M1/2)
- GNAS (GNAS complex locus)
- AKR1C1 (aldo-keto reductase family 1 member C1)
- IFI6 (interferon alpha inducible protein 6)
- RPS27 (ribosomal protein S27)
- IMMP2L (inner mitochondrial membrane peptidase subunit 2)
- RPS19 (ribosomal protein S19)
- MAP7 (microtubule associated protein 7)
- AKAP12 (A-kinase anchoring protein 12)
- ATF4 (activating transcription factor 4)
- RPL23 (ribosomal protein L23)
- SMYD3 (SET and MYND domain containing 3)
- RPL7 (ribosomal protein L7)
- RPL19 (ribosomal protein L19)
- VCL (vinculin)
- RPLP2 (ribosomal protein lateral stalk subunit P2)
- RPS21 (ribosomal protein S21)
- NHS (NHS actin remodeling regulator)
- TOP1 (DNA topoisomerase I)
- B2M (beta-2-microglobulin)
- COXFA4L3 (cytochrome c oxidase associated subunit FA4L3)
- MORF4L2 (mortality factor 4 like 2)
- IER3 (immediate early response 3)
- TAS2R14 (taste 2 receptor member 14)
- S100A9 (S100 calcium binding protein A9)
- LMO7 (LIM domain 7)
- SPDYA (speedy/RINGO cell cycle regulator family member A)
- RPL8 (ribosomal protein L8)
- RACK1 (receptor for activated C kinase 1)
- RPS14 (ribosomal protein S14)
- MT1X (metallothionein 1X)
- RPL11 (ribosomal protein L11)
- HNRNPH1 (heterogeneous nuclear ribonucleoprotein H1)
- CST3 (cystatin C)
- ANKRD37 (ankyrin repeat domain 37)
- MAML3 (mastermind like transcriptional coactivator 3)
- RPL30 (ribosomal protein L30)
- ASAP1 (ArfGAP with SH3 domain, ankyrin repeat and PH domain 1)
- S100A11 (S100 calcium binding protein A11)
- RPL36A (ribosomal protein L36a)
- SCEL (sciellin)

Set: Dimethyl fumarate_NCI-H1573
Dimethyl fumarate perturbation in NCI-H1573 cell line (Tahoe Therapeutics)
